CPD001 PC3 24H-sulfisoxazole-10.0
Homo sapiens, Enrichr library LINCS L1000 Chem Pert

Set type: genes differentially expressed after treatment with a drug or compound
Resource: https://clue.io/

Up-regulated or higher (39):
SLC35A1, DIAPH1, CCNB1, ATRX, ASH1L, DLK2, MBNL1, SNX6, GNL3L, HRH4, GPER1, DKC1, ACTL8, COMMD4, BET1, CEP104, KAZN, ZNF10, APOD, RAB27A, CENPN, PRY, COCH, GABBR1, PLEKHM1,
DCTN5, DUSP7, BBX, ALDH6A1, ATP11B, BRCA2, ASGR2, CD68, APOC4, NUDT21, ANGPT2, CEP85, ATF7IP, FGA

Down-regulated or lower (65):
- ADM (adrenomedullin)
- ADSS2 (adenylosuccinate synthase 2)
- AKAP13 (A-kinase anchoring protein 13)
- ALOX5 (arachidonate 5-lipoxygenase)
- ALOX5AP (arachidonate 5-lipoxygenase activating protein)
- ARHGAP35 (Rho GTPase activating protein 35)
- ARHGEF18 (Rho/Rac guanine nucleotide exchange factor 18)
- ATN1 (atrophin 1)
- B4GALT7 (beta-1,4-galactosyltransferase 7)
- CACNB2 (calcium voltage-gated channel auxiliary subunit beta 2)
- CASP10 (caspase 10)
- CCHCR1 (coiled-coil alpha-helical rod protein 1)
- CD207 (CD207 molecule)
- CDH4 (cadherin 4)
- CDK19 (cyclin dependent kinase 19)
- CIRBP (cold inducible RNA binding protein)
- CMAS (cytidine monophosphate N-acetylneuraminic acid synthetase)
- COLGALT2 (collagen beta(1-O)galactosyltransferase 2)
- COPS7B (COP9 signalosome subunit 7B)
- COPS8 (COP9 signalosome subunit 8)
- COPZ1 (coat protein complex I subunit zeta 1)
- CTSD (cathepsin D)
- DBP (D-box binding PAR bZIP transcription factor)
- DDX31 (DEAD-box helicase 31)
- DHRS2 (dehydrogenase/reductase 2)
- DICER1 (dicer 1, ribonuclease III)
- DLEC1 (DLEC1 cilia and flagella associated protein)
- DNAH17 (dynein axonemal heavy chain 17)
- DPYD (dihydropyrimidine dehydrogenase)
- DRD1 (dopamine receptor D1)
- DUSP3 (dual specificity phosphatase 3)
- DUSP4 (dual specificity phosphatase 4)
- EDEM1 (ER degradation enhancing alpha-mannosidase like protein 1)
- EPAS1 (endothelial PAS domain protein 1)
- EPB41L1 (erythrocyte membrane protein band 4.1 like 1)
- EYA2 (EYA transcriptional coactivator and phosphatase 2)
- FBXO9 (F-box protein 9)
- FKBP1A (FKBP prolyl isomerase 1A)
- GJB3 (gap junction protein beta 3)
- GPD2 (glycerol-3-phosphate dehydrogenase 2)
- HLTF (helicase like transcription factor)
- HOXD10 (homeobox D10)
- HTR5A (5-hydroxytryptamine receptor 5A)
- HUNK (hormonally up-regulated Neu-associated kinase)
- HUS1 (HUS1 checkpoint clamp component)
- INPP4A (inositol polyphosphate-4-phosphatase type I A)
- IQGAP1 (IQ motif containing GTPase activating protein 1)
- ITCH (itchy E3 ubiquitin protein ligase)
- KBTBD2 (kelch repeat and BTB domain containing 2)
- KRIT1 (KRIT1 ankyrin repeat containing)
- LPCAT4 (lysophosphatidylcholine acyltransferase 4)
- NOP14-AS1 (NOP14 antisense RNA 1)
- NTRK2 (neurotrophic receptor tyrosine kinase 2)
- NVL (nuclear VCP like)
- OTUB1 (OTU deubiquitinase, ubiquitin aldehyde binding 1)
- PCMT1 (protein-L-isoaspartate (D-aspartate) O-methyltransferase)
- PIN1 (peptidylprolyl cis/trans isomerase, NIMA-interacting 1)
- POLE2 (DNA polymerase epsilon 2, accessory subunit)
- POU4F3 (POU class 4 homeobox 3)
- PPP1R7 (protein phosphatase 1 regulatory subunit 7)
- PRAMEF11 (PRAME family member 11)
- PRB1 (proline rich protein BstNI subfamily 1)
- PTK2B (protein tyrosine kinase 2 beta)
- RAB4A (RAB4A, member RAS oncogene family)
- REEP5 (receptor accessory protein 5)
